Organism: Mus musculus
Source: Enrichr library Gene Perturbations from GEO
Set type: genes differentially expressed after knockdown, knockout, mutation or overexpression of the named gene
Resource: http://www.ncbi.nlm.nih.gov/geo/

Up-regulated or higher (275):
Selenot Rap1b Cmas Stard3nl Dnaja2 Eno1b Grcc10 Olig1 Dnajc7 Tlcd3b Eef1a2 Rnf157 Eif3i Ndufb11 Cyc1 Trim44 Rpl18 Rab6b Selenof Gm13363 Eef2 Serpine2 Snurf Stub1 Pgk1
Tmem132a Prmt1 ADSS D430019H16Rik Igsf21 Atp6v1d Rhoq Higd2a Rps7 Nrep Cyb5a Podxl2 Arpc2 Rps27rt Cnrip1 Pkm Hcfc1r1 Mark3 Emc2 Phpt1 Ahi1 Ttc3 Gng4 Scrn1 Tuba1b
Rpl23 Me1 Pip4p2 Tubb3 Igfbp2 Pygb Rpl7 Rpl24 Rpl31-ps12 Ago1 Rplp0 Ndufa7 Rpl4 Ndufb4c Morf4l1-ps1 Psmc5 Sdc3 Rps23 Rp9 Eif4g2 H2bc4 Slc7a5 Rpl37rt Zfp46 Srm
Ube2n Scg5 Pantr1 Tbca Sst Dcun1d4 Cox5b Copz1 Nap1l5 Gars1 Abi2 Fam162a Rpl3 Ube3b Rpl13 Cat Olig2 Nudt2 Kifap3 Hmox2 Vkorc1 Rack1 Rpl28 Mrps33 Stmn1
Ddx25 Septin5 Ptp4a1 Socs5 Gm10335 Bend6 Tkt LOC100503055 Uqcc2 Gsto1 Flot2 Cfdp1 Tmsb10 Ndufs5 C9orf72 Ndufb7 Usp46 Ndufa13 Syn1 Rpl13a Tma7 Taldo1 Rnf7 Vps28 Rac3
B4galt6 Mtch1 Vcp Slc30a9 Srp9 Csde1 Slc3a2 Oip5os1 Tecr Bhlhe22 Prmt8 Pcbp4 Rplp1 Ssbp2 Shank3 Ly6h Ppp1ca Tmem230 Zbtb18 Hmgn2-ps1 Acat2 Atp5f1e Stmn3 Rpl26 Psmc3
Hnrnpul1 Pcyox1 Inpp5f Sla Rps6-ps4 Tbcb Sirt2 Amph Sbk1 Rps3a1 Rpn1 Ero1a Snhg11 Atp5f1b Dpysl3 Alg2 Pitpna Cnp Cadm1 Stxbp1 Aldoa Rpl31-ps17 Fez1 Shroom2 Caln1
Coa3 Rpl18a Snx2 Znhit1 Gm10269 Rps8 Pcdha2 Idh1 Cct5 Crmp1 Aplp1 Nnat Rpl6 Ndufa6 Ywhah Bag1 Wdr7 Lrrc8b Sh3gl3 Rpl27a Morf4l1 Nefm Ndufv3 Rps5 Ndufs2
Ncan Rpl36a Ndufv2 Spcs3 Rps24 Fyn Sdhb Caly Rps11 Mcts1 Scarb2 Nop10 Rwdd2a Snx17 Rasl10b Caml Cfl1 Snap47 Eef1a1 Dtx4 Eif3f Gcsh Pcdhga10 Ids Ube2d1
Snrpd2 Camta1 Smim48 Arpc3 Npdc1 G3bp2 Trappc2 Cdk8 Fam171b Neurod6 Rpl5 Shtn1 Rpl35 Scamp1 Hpcal4 Ncdn Rpl35a Rpl23a Ndfip1 Selenoh Abhd14a Magee1 Gm2897 Gstm5 Camkv
Gpr17 Ykt6 Necap1 Ndufa3 Rps27a Ttll1 Ctxn1 Rgs7bp Sfxn1 Fkbp1b Ube2s Ppia Tubb4a Gm12191 Rpl14 H2bc13 Rps15 Myl12b Itfg1 Abat Fnbp1l Ccn3 Chgb Maged1 Nefl

Down-regulated or lower (325):
Synpr, Vim, Cd24a, GM19420, Gpx1, Gpm6a, Shisa4, Gm8203, B830032F12, Wfs1, Gm4076, Rnf145, Snap25, Gpr85, Oaz1-ps, Gnai1, Mthfd2, Lrrc4c, Ppp3ca, Mapk1, BC094435, Vsnl1, Ccnd2, Fbxw7, Rpl19,
Rfx3, Xist, Elavl4, Leprotl1, Morf4l2, Atp5f1d, Tspan7, Arf5, Spcs1, Zcchc18, Fcgr3, Arln, Dhrs1, Necab1, Hsd17b12, Bdnf, Jun, Synj1, Tomm20, Jkamp, Gap43, Prdm8, Prr13, Txn1, Rab3c,
Sertad4b, Chchd10, Psma4, Dynlt3, Vgf, Rcn2, Tppp, Gng10, Rbm8a, Serinc1, Selenop, Xbp1, Plk2, Gm6788, Ptn, Spryd3, Ampd2, Cox7a2, Rps2, Ier3, Aurkaip1, H2ac23, Scg3, Ilk, Tmem263,
Snhg1, Map1b, Rbfox3, Gm8225, Selenom, Pcdh19, Dstn, Ppp1r14c, Basp1, Cbx6, Fos, Ubb-ps, Atp5f1a, Uqcr11, Pgp, Gde1, Nptn, Pgrmc1, Adgrb3, Eid1, Tmem50a, Pfn1, Tspan13, Pabpn1, Srp19,
Myh10, Rheb, Fam131a, Cdkn1b, Ift22, Thrsp, Scg2, Cdipt, Gja1, Tspyl4, Saraf, Gabra1, Resp18, Rxrb, Pdpn, Cd81, Cox6b1, Rpl41, Plxnc1, B2m, Ptma, Atp1b1, Mdh1, Nme2, Hsp90aa1,
Gda, Syn2, Uqcrfs1, Selenow, Gpx4, Insig1, Bex2, Pom121, Celf1, Cnih2, Gm7334, Ftl1, Gfap, Rab3a, Atp6v0d1, Atp6v1f, Tmem181b-ps, Gm13430, Pgam1, Pdxp, Rtn1, Atp6v0e2, Rbfox1, Atp6v0c, Fscn1,
Iqschfp, Stard4, Pgm2l1, Selenok, Anp32a, Cox6b2, Tmem86a, Tubb2a-ps2, Hsp90ab1, Arhgdia, LOC100504949, Mdh2, Gnb2, Pcp4, Rasgrf1, Pdpk1, Ago2, Sybu, Slc1a2, Celf4, H2az1, Atf4, Mt1, Eeig2, Prdx6,
Mt2, Epha5, Bsg, Malat1, Fth1, Mapk3, Atp2b1, Clu, Gm2710, Negr1, Pfn2, Pnma8b, Zcchc12, Calm2, Pla2g7, Apoe, Hnrnpab, Nap1l1, Sphkap, Dusp14, Crip2, Dek, Herpud1, Slc17a7, Chac1,
Rgs17, Rgs7, Pcdh8, Lypla2, Sparcl1, Ramp3, Mef2a, Tceal9, Hmgn3, Psma7, Efnb3, Cdkn1a, Ackr1, Zwint, Phlpp1, Nbea, H2-L, Plppr4, B230219D22Rik, Higd1a, Emd, Ydjc, Tenm1, Bex1, Sertm1,
Ppp2ca, Dmxl2, Klf7, Arpp21, Spock1, Camk2n1, Actr3b, Ap2s1, Ppp2r1a, Cst3, Actr3, Gpm6b, GM19558, MARC2, Nedd4, Mef2c, Copg2os2, Efhd2, Esd, Idi1, Tafa1, Nr2f1, Erg28, Gm9790, Clptm1l,
Gm10268, Atp5pd, Mt3, Oaz1, LOC100504348, Tafa2, Scoc, Prkar1a, Cycs, Sptbn1, Fbxw11, Acvr2a, Nrsn1, Hmgb3, Dctn3, Klf9, Ran, Syt1, App, Psap, Mettl9, Gatd3a, Mlf2, Camk2n2, Stx1a,
Hprt1, Zc3h15, Enc1, Gabarapl1, Dusp1, Actb, Calb2, Nwd2, Slc16a2, Lamp5, Cdc42, Rgs4, Lhx2, Dad1, Snca, Prdx1, Pcbp1, Pdap1, Slc25a1, Eif4a2, Dctn2, Id4, Prnp, Cct6a, Syt16,
Psmb4, Ywhab, Sap30, Lmo4, Fam107a, Pttg1, Atp6v1c1, Slco1c1, Skp1, Ube2e3, Atp6v1a, Hsbp1, Rapgef2, Cck, Grm7, Calb1, Cep20, Sh3bgrl3, Snrpb, Dbi, Tcfl5, Hint1, Armcx3, Nrgn, Brk1

Set: Mef2a KD mouse GSE47150 sample 957
Study: GSE47150
